Organism: Homo sapiens
Source: Enrichr library LINCS L1000 Chem Pert
Set type: genes differentially expressed after treatment with a drug or compound
Resource: https://clue.io/

Up-regulated or higher (133):
- ABCA4 (ATP binding cassette subfamily A member 4)
- ACO2 (aconitase 2)
- ACTB (actin beta)
- ADAMTS7 (ADAM metallopeptidase with thrombospondin type 1 motif 7)
- AICDA (activation induced cytidine deaminase)
- ALOX5AP (arachidonate 5-lipoxygenase activating protein)
- AP1S1 (adaptor related protein complex 1 subunit sigma 1)
- APC2 (APC regulator of Wnt signaling pathway 2)
- APOE (apolipoprotein E)
- ARIH1 (ariadne RBR E3 ubiquitin protein ligase 1)
- ASS1 (argininosuccinate synthase 1)
- ATF5 (activating transcription factor 5)
- ATN1 (atrophin 1)
- ATP6V0A1 (ATPase H+ transporting V0 subunit a1)
- ATXN10 (ataxin 10)
- AVEN (apoptosis and caspase activation inhibitor)
- BICD2 (BICD cargo adaptor 2)
- BMP10 (bone morphogenetic protein 10)
- C6orf62 (chromosome 6 open reading frame 62)
- CA4 (carbonic anhydrase 4)
- CAD (carbamoyl-phosphate synthetase 2, aspartate transcarbamylase, and dihydroorotase)
- CALY (calcyon neuron specific vesicular protein)
- CAP2 (cyclase associated actin cytoskeleton regulatory protein 2)
- CCDC30 (coiled-coil domain containing 30)
- CCDC6 (coiled-coil domain containing 6)
- CCDC91 (coiled-coil domain containing 91)
- CD163 (CD163 molecule)
- CD44 (CD44 molecule (IN blood group))
- CD80 (CD80 molecule)
- CEP104 (centrosomal protein 104)
- CHRD (chordin)
- CLCNKB (chloride voltage-gated channel Kb)
- CLDN15 (claudin 15)
- CNOT8 (CCR4-NOT transcription complex subunit 8)
- COCH (cochlin)
- COPS7B (COP9 signalosome subunit 7B)
- COPS8 (COP9 signalosome subunit 8)
- COX7C (cytochrome c oxidase subunit 7C)
- CPA2 (carboxypeptidase A2)
- CPNE6 (copine 6)
- CPOX (coproporphyrinogen oxidase)
- CTSE (cathepsin E)
- CXCL2 (C-X-C motif chemokine ligand 2)
- CXCR5 (C-X-C motif chemokine receptor 5)
- CYP51A1 (cytochrome P450 family 51 subfamily A member 1)
- DBP (D-box binding PAR bZIP transcription factor)
- DKFZP434A062 (uncharacterized LOC26102)
- DLEC1 (DLEC1 cilia and flagella associated protein)
- DLGAP2 (DLG associated protein 2)
- DMWD (DM1 locus, WD repeat containing)
- EHD2 (EH domain containing 2)
- EPS8 (EGFR pathway substrate 8, signaling adaptor)
- FAM234B (family with sequence similarity 234 member B)
- GGCX (gamma-glutamyl carboxylase)
- GJB3 (gap junction protein beta 3)
- HDAC6 (histone deacetylase 6)
- HHLA1 (HHLA1 neighbor of OC90)
- HSPG2 (heparan sulfate proteoglycan 2)
- HTT (huntingtin)
- HUNK (hormonally up-regulated Neu-associated kinase)
- HUS1 (HUS1 checkpoint clamp component)
- ICAM2 (intercellular adhesion molecule 2)
- IDS (iduronate 2-sulfatase)
- IFT81 (intraflagellar transport 81)
- IGKC (immunoglobulin kappa constant)
- IL12A (interleukin 12A)
- IL22RA1 (interleukin 22 receptor subunit alpha 1)
- ITGA2B (integrin subunit alpha 2b)
- ITGB3 (integrin subunit beta 3)
- ITGB4 (integrin subunit beta 4)
- ITPR1 (inositol 1,4,5-trisphosphate receptor type 1)
- JMJD7 (jumonji domain containing 7)
- KDM4A (lysine demethylase 4A)
- KIF15 (kinesin family member 15)
- KIF5C (kinesin family member 5C)
- KLHL26 (kelch like family member 26)
- LMO4 (LIM domain only 4)
- LOX (lysyl oxidase)
- LSM14A (LSM14A mRNA processing body assembly factor)
- MAP2K2 (mitogen-activated protein kinase kinase 2)
- MARS1 (methionyl-tRNA synthetase 1)
- MSX1 (msh homeobox 1)
- MTMR7 (myotubularin related protein 7)
- NCR3 (natural cytotoxicity triggering receptor 3)
- NFIB (nuclear factor I B)
- NPAS1 (neuronal PAS domain protein 1)
- NPAS2 (neuronal PAS domain protein 2)
- NPBWR2 (neuropeptides B and W receptor 2)
- NPHS1 (NPHS1 adhesion molecule, nephrin)
- NPM1 (nucleophosmin 1)
- NPY (neuropeptide Y)
- NR0B2 (nuclear receptor subfamily 0 group B member 2)
- NR2F6 (nuclear receptor subfamily 2 group F member 6)
- NRF1 (nuclear respiratory factor 1)
- NRP1 (neuropilin 1)
- NUP93 (nucleoporin 93)
- OGFRL1 (opioid growth factor receptor like 1)
- PATJ (PATJ crumbs cell polarity complex component)
- PDE4DIP (phosphodiesterase 4D interacting protein)
- PDPK1 (3-phosphoinositide dependent protein kinase 1)
- PIGF (phosphatidylinositol glycan anchor biosynthesis class F)
- PMP22 (peripheral myelin protein 22)
- PMS2P5 (PMS1 homolog 2, mismatch repair system component pseudogene 5)
- PNLIPRP2 (pancreatic lipase related protein 2 (gene/pseudogene))
- PRNP (prion protein (Kanno blood group))
- PRR14 (proline rich 14)
- PTMA (prothymosin alpha)
- PTPN21 (protein tyrosine phosphatase non-receptor type 21)
- PTPRF (protein tyrosine phosphatase receptor type F)
- RAB3GAP2 (RAB3 GTPase activating non-catalytic protein subunit 2)
- RETSAT (retinol saturase)
- RFC5 (replication factor C subunit 5)
- RTN3 (reticulon 3)
- SIGLEC8 (sialic acid binding Ig like lectin 8)
- SPICE1 (spindle and centriole associated protein 1)
- ST3GAL6 (ST3 beta-galactoside alpha-2,3-sialyltransferase 6)
- SYNRG (synergin gamma)
- TAOK2 (TAO kinase 2)
- TAPBPL (TAP binding protein like)
- TAX1BP1 (Tax1 binding protein 1)
- TBC1D9B (TBC1 domain family member 9B)
- TCF12 (transcription factor 12)
- TGOLN2 (trans-golgi network protein 2)
- THAP12 (THAP domain containing 12)
- TM4SF1 (transmembrane 4 L six family member 1)
- TM9SF1 (transmembrane 9 superfamily member 1)
- TNFRSF11B (TNF receptor superfamily member 11b)
- UBE2C (ubiquitin conjugating enzyme E2 C)
- XK (X-linked Kx blood group antigen, Kell and VPS13A binding protein)
- ZNF132 (zinc finger protein 132)
- ZNF821 (zinc finger protein 821)
- ZNF83 (zinc finger protein 83)
- ZNF862 (zinc finger protein 862)

Down-regulated or lower (97):
- ABHD2 (abhydrolase domain containing 2, acylglycerol lipase)
- ACBD3 (acyl-CoA binding domain containing 3)
- ADA2 (adenosine deaminase 2)
- AMZ2 (archaelysin family metallopeptidase 2)
- AP1M2 (adaptor related protein complex 1 subunit mu 2)
- APBB2 (amyloid beta precursor protein binding family B member 2)
- ARHGAP25 (Rho GTPase activating protein 25)
- ARID5B (AT-rich interaction domain 5B)
- ARIH2 (ariadne RBR E3 ubiquitin protein ligase 2)
- ATP8B3 (ATPase phospholipid transporting 8B3)
- B3GALT1 (beta-1,3-galactosyltransferase 1)
- BCR (BCR activator of RhoGEF and GTPase)
- CACNA1I (calcium voltage-gated channel subunit alpha1 I)
- CALM1 (calmodulin 1)
- CASKIN2 (CASK interacting protein 2)
- CD58 (CD58 molecule)
- CD81 (CD81 molecule)
- CD86 (CD86 molecule)
- CD8A (CD8 subunit alpha)
- CEACAM5 (CEA cell adhesion molecule 5)
- CENPC (centromere protein C)
- CEP164 (centrosomal protein 164)
- CLDN7 (claudin 7)
- CLN3 (CLN3 lysosomal/endosomal transmembrane protein, battenin)
- COG7 (component of oligomeric golgi complex 7)
- COL9A2 (collagen type IX alpha 2 chain)
- CTTN (cortactin)
- DMAC2L (distal membrane arm assembly component 2 like)
- DNAH9 (dynein axonemal heavy chain 9)
- DOCK5 (dedicator of cytokinesis 5)
- DPY19L2P2 (DPY19L2 pseudogene 2)
- DYNC2LI1 (dynein cytoplasmic 2 light intermediate chain 1)
- EBF2 (EBF transcription factor 2)
- ECD (ecdysoneless cell cycle regulator)
- EDA (ectodysplasin A)
- EDA2R (ectodysplasin A2 receptor)
- EGFR (epidermal growth factor receptor)
- ELF5 (E74 like ETS transcription factor 5)
- EML3 (EMAP like 3)
- EPHA3 (EPH receptor A3)
- ERAP1 (endoplasmic reticulum aminopeptidase 1)
- ESR1 (estrogen receptor 1)
- FKBP4 (FKBP prolyl isomerase 4)
- GABRR2 (gamma-aminobutyric acid type A receptor subunit rho2)
- GAPDH (glyceraldehyde-3-phosphate dehydrogenase)
- GCAT (glycine C-acetyltransferase)
- GFPT1 (glutamine--fructose-6-phosphate transaminase 1)
- GNPDA1 (glucosamine-6-phosphate deaminase 1)
- GPATCH8 (G-patch domain containing 8)
- GRB10 (growth factor receptor bound protein 10)
- GTF2I (general transcription factor IIi)
- HCK (HCK proto-oncogene, Src family tyrosine kinase)
- HEBP1 (heme binding protein 1)
- HFE (homeostatic iron regulator)
- HINT1 (histidine triad nucleotide binding protein 1)
- HLA-DMA (major histocompatibility complex, class II, DM alpha)
- HLA-DPA1 (major histocompatibility complex, class II, DP alpha 1)
- HMGCS1 (3-hydroxy-3-methylglutaryl-CoA synthase 1)
- HPRT1 (hypoxanthine phosphoribosyltransferase 1)
- KIF14 (kinesin family member 14)
- LRRC15 (leucine rich repeat containing 15)
- NRAS (NRAS proto-oncogene, GTPase)
- NUSAP1 (nucleolar and spindle associated protein 1)
- PAPPA2 (pappalysin 2)
- PGRMC1 (progesterone receptor membrane component 1)
- PLA2G15 (phospholipase A2 group XV)
- PLXNA1 (plexin A1)
- POLR1HASP (POLR1H antisense, pseudogene)
- PSMA7 (proteasome 20S subunit alpha 7)
- RGS5 (regulator of G protein signaling 5)
- RPL18 (ribosomal protein L18)
- RXYLT1 (ribitol xylosyltransferase 1)
- SCAND1 (SCAN domain containing 1)
- SESN1 (sestrin 1)
- SH3BP5 (SH3 domain binding protein 5)
- SLC5A6 (solute carrier family 5 member 6)
- SMNDC1 (survival motor neuron domain containing 1)
- SPEN (spen family transcriptional repressor)
- SQOR (sulfide quinone oxidoreductase)
- STAT5B (signal transducer and activator of transcription 5B)
- TBP (TATA-box binding protein)
- TMEM258 (transmembrane protein 258)
- TNFRSF4 (TNF receptor superfamily member 4)
- UFM1 (ubiquitin fold modifier 1)
- USP14 (ubiquitin specific peptidase 14)
- XBP1 (X-box binding protein 1)
- ZNF148 (zinc finger protein 148)
- ZNF586 (zinc finger protein 586)
- ZNF839 (zinc finger protein 839)
- ZNF84 (zinc finger protein 84)
- ZP2 (zona pellucida glycoprotein 2)
- ZPBP (zona pellucida binding protein)
- ZRSR2 (zinc finger CCCH-type, RNA binding motif and serine/arginine rich 2)
- ZSCAN12 (zinc finger and SCAN domain containing 12)
- ZSCAN16 (zinc finger and SCAN domain containing 16)
- ZYX (zyxin)
- ZZEF1 (zinc finger ZZ-type and EF-hand domain containing 1)

Set: CPC008 A549 6H-ncgc00184830-01-10.0
